Gene list: RECQL5
Species: Homo sapiens
Database: Harmonizome dataset LINCS L1000 CMAP CRISPR Knockout Consensus Signatures
Description: RecQ protein-like 5. The protein encoded by this gene is a helicase that is important for genome stability. The encoded protein also prevents aberrant homologous recombination by displacing RAD51 from ssDNA. Three transcript variants encoding different isoforms have been found for this gene. [provided by RefSeq, Jul 2011] (NCBI Entrez Gene Database, 9400)
Link: https://ncbi.nlm.nih.gov/gene/9400
Set type: gene perturbation
Association: gene-gene associations by differential expression of gene A following perturbation of gene B
Measurement: gene expression by L1000 assay

Increased expression (250):
HBB, DLGAP5, NTS, MDFIC, INSIG1, POLE2, METRN, SPRED2, KIF20A, RPA3, RPS5, FGFR3, MAD2L1, CCNA2, NHERF1, RACGAP1, ENPP2, DCPH1, CTSH, DCXR, GATM, HMMR, SPC25, CDCA4, FIS1,
IMPA2, RBM3, NUSAP1, PBX1, SCD, AMD1, SIRT3, BIRC5, SLC16A1, DCK, TRMT5, SEPHS1, SPINT2, KIF18B, ZBTB18, SLC27A2, SLC37A4, KRT18, COMMD8, ANXA6, AKAP7, PRIM1, PLK1, FBXO5, OLFM1,
LSM2, PPA2, PBK, RAB20, MSMO1, MCM6, CD2, HMGB3, NUP37, CEP55, KIF11, TSPAN6, PRDX2, ALDH2, CPOX, CETN2, SHTN1, BUB1, NAT1, CDC42EP4, RFC5, SRSF1, PAK1, GINS2, ELOVL6,
PRF1, TBL1XR1, SLC6A8, CRIP2, TMEM14B, KIF15, CLU, SUCLG2, TMT1A, COMMD10, XPO7, STMN1, PSIP1, SELENOP, IGFBP2, PFKL, ITGB3BP, ZDHHC4, RHOB, NEK2, RMI1, TMEM106C, GPX1, CPVL, TMX1,
TMEM38B, ERLIN2, SELL, RMND1, NRGN, CD200, OIP5, STK17A, LANCL1, SLC25A37, GSTO1, DYNLT1, ALCAM, DMTN, SLC4A1, CDKN3, LMNB1, COQ2, FAAH, PRC1, DPY19L4, SLC2A4RG, RESF1, LBR, DHCR7,
CDC20, CRLF1, CRYL1, B3GNT1, NIPSNAP2, ASPM, KIF23, SEC23A, PHLDA1, ATP6V1D, CDK1, ITGAE, SIAH2, GZMK, ASH2L, MS4A6A, SUB1, CD48, NEIL3, DHRS3, ECT2, TMEM106B, HADHA, ASF1B, ANKS1B,
RHOA, GABBR1, SCARA3, CKS2, PLEKHF2, EPHB2, VCAN, RPS17, ABHD10, CST3, SPDL1, ANP32E, TRIM28, CD300A, GINS1, SORL1, PRPF4, LMNB2, JCHAIN, TTK, CIT, GSTA1, TMPO, NANOG, LTA4H,
MNDA, TOP2A, PGM1, CKS1B, GTF2H5, SLC5A6, CCNE2, COPS4, ACTB, SMC2, RNASE6, DNASE1L3, APOBEC3B, DUT, FTO, IL2RB, PSRC1, CYP26A1, PEX3, CXCL12, RAD23B, CCR7, THOC7, CKAP2, RFC3,
RBMX, ARL3, CD8A, KRCC1, MMD, BCL11A, MYBL1, AHSP, LIPT1, KIF4A, AXL, AURKB, EREG, SUMO3, RNASEH2A, PIP4K2B, ATF1, APOBEC3G, TGM2, CENPF, LY86, KHK, LSM5, APPL1, PUM2,
SULT1B1, ALDH1A2, LYZ, CAPNS1, LST1, AKR7A3, FUCA1, PXMP2, TIA1, VRK1, GPR183, LRIF1, NT5DC2, EAPP, PRMT1, MKI67, GAMT, SLC17A3, NCAPD3, EXTL2, SDHAF3, BORA, LIG1, TPX2, PPP3CB

Decreased expression (250):
CHAC1 GNAS HSPA1A WDR7 IFI27 ATF3 ASS1 SCGB2A1 MVP CXCL8 MMP7 HMOX1 CRYAB NRCAM TENT5A APOD MX1 ISG15 SLPI NEAT1 CDKN1A AKR1C2 SCGB1D2 SCGB2A2 IFI6
IFIT1 IFI44L JMJD6 ECM1 NUPR1 ZIC1 IRS2 SNAI2 DCN GADD45A TNNC1 EGFL6 MAP1LC3B TIMM22 FABP4 S100P RGCC SERPINB5 RHOBTB3 IER5 NFATC3 TM4SF1 HOMER1 AZGP1 AQP3
CTSK PPP1R15A BHLHE41 H2BC5 YBX3 CYB5R1 HSPA2 MYC CYTL1 MFAP5 LCN2 FHL2 GABRP S100A8 AMDHD2 INHBA BTG1 CEBPB NR4A2 JUNB C3 SPINK1 NUDT9 IFRD1 PITX3
COL6A3 NARS1 RGS16 DDX3Y FN1 KLHL41 AKR1B1 PARP12 TSPAN8 IFI44 TFPI2 CXADR SIK1 TUBA4A SGCE HK2 ABCA8 CXCL14 PRSS23 H2BC12 LGALS3BP CCL20 RTN2 LCP1 SCPEP1
CLEC2B H1-2 CRISP3 TAP1 GREM1 KRT14 LAMB3 UBE2L6 SRPX CCN2 ACTA1 EMP1 CHI3L1 GAREM1 SSBP2 CFB CCND3 CTSA DNAJB2 SQSTM1 RRAGC MLPH KLF5 PEG10 GBA1LP
FTH1 GNAI1 KLF6 TCN1 PROM1 HSPB8 RND3 RRAGD BRD2 SFRP4 CSF1 AGAP1 SLC35D1 ZFPM2 COL9A2 GPNMB TGFBR3 ZCCHC2 JUP LAMA2 THBS2 RFTN1 L1CAM HERC6 ANK2
ARMCX3 ZFP36 GPM6B RPS4Y1 MYO6 ALAS1 PPL G0S2 PLA2G4C SLC38A1 SEMA3C DDIT3 WSB1 MYBPC1 ATF4 EGR1 TIPARP PDE4DIP EGR2 MYH3 CAPN3 CSRP2 PLEKHM1 JAG1 TMBIM1
SCG5 CLTB IRF7 FNDC3B DNAJC2 MXRA5 LIF ALOX5 FMOD LIMK2 TACSTD2 ABCC1 DNAJC12 VPS4B SLC75A1 AKR1C1 NUAK1 TUBB2B IGLL1 CLCN4 EIF5B COL16A1 VNN1 SSPN REXO2
ASPN AHNAK2 SLC38A2 IGF1R PKD1P1 SOX9 KLK11 CTSD CKM CADM1 SLC20A1 SMPX CLCN7 RELN CYP4B1 RUNX1T1 NEU1 RRAD INSM1 DDX21 TUFT1 HBEGF NVL PMAIP1 ATP9A
TCIM IFIT3 INPP4B CD55 ATP1A2 PPFIBP1 IGF2R KRT5 TWIST1 STX4 PLXND1 INA MIR22HG TRIM36 KRT23 DES TRIB1 DYRK2 SAMD4A DSP MAP1B EIF6 CKAP4 ANKRD11 CAMP
